Gene list: CPC006 HCC515 6H-parthenolide-20.0
Species: Homo sapiens
Database: Enrichr library LINCS L1000 Chem Pert
Set type: genes differentially expressed after treatment with a drug or compound
Resource: https://clue.io/

Up-regulated or higher (44):
- CYP1A1 (cytochrome P450 family 1 subfamily A member 1)
- TLCD3A (TLC domain containing 3A)
- IGHM (immunoglobulin heavy constant mu)
- LYRM1 (LYR motif containing 1)
- PHGDH (phosphoglycerate dehydrogenase)
- FN1 (fibronectin 1)
- POLD4 (DNA polymerase delta 4, accessory subunit)
- TMEM258 (transmembrane protein 258)
- SLC35A1 (solute carrier family 35 member A1)
- CYLD (CYLD lysine 63 deubiquitinase)
- NOP16 (NOP16 nucleolar protein)
- BSPRY (B-box and SPRY domain containing)
- ASH1L (ASH1 like histone lysine methyltransferase)
- ALDOB (aldolase, fructose-bisphosphate B)
- HCRT (hypocretin neuropeptide precursor)
- ZNF586 (zinc finger protein 586)
- HSPH1 (heat shock protein family H (Hsp110) member 1)
- BRCA2 (BRCA2 DNA repair associated)
- SYNGR3 (synaptogyrin 3)
- DICER1 (dicer 1, ribonuclease III)
- PRY (PTPN13 like Y-linked)
- RITA1 (RBPJ interacting and tubulin associated 1)
- AQP1 (aquaporin 1 (Colton blood group))
- PTK2B (protein tyrosine kinase 2 beta)
- KLHL21 (kelch like family member 21)
- APOC4 (apolipoprotein C4)
- ANXA4 (annexin A4)
- HSP90B1 (heat shock protein 90 beta family member 1)
- UTP14A (UTP14A small subunit processome component)
- FZD8 (frizzled class receptor 8)
- XK (X-linked Kx blood group antigen, Kell and VPS13A binding protein)
- KAT7 (lysine acetyltransferase 7)
- AURKA (aurora kinase A)
- RETREG2 (reticulophagy regulator family member 2)
- GAP43 (growth associated protein 43)
- CEP97 (centrosomal protein 97)
- CAPRIN1 (cell cycle associated protein 1)
- AKAP8L (A-kinase anchoring protein 8 like)
- FASN (fatty acid synthase)
- DMAC2L (distal membrane arm assembly component 2 like)
- BHMT (betaine--homocysteine S-methyltransferase)
- KIF5C (kinesin family member 5C)
- CD84 (CD84 molecule)
- ASGR2 (asialoglycoprotein receptor 2)

Down-regulated or lower (86):
- BHLHE40 (basic helix-loop-helix family member e40)
- H2BC8 (H2B clustered histone 8)
- HAVCR1 (hepatitis A virus cellular receptor 1)
- TAF6 (TATA-box binding protein associated factor 6)
- CD207 (CD207 molecule)
- ALDH9A1 (aldehyde dehydrogenase 9 family member A1)
- DPT (dermatopontin)
- PLEKHH3 (pleckstrin homology, MyTH4 and FERM domain containing H3)
- LINC01565 (long independently transcribed non-coding RNA 1565)
- KAZALD1 (Kazal type serine peptidase inhibitor domain 1)
- GPAA1 (glycosylphosphatidylinositol anchor attachment 1)
- CALHM2 (calcium homeostasis modulator family member 2)
- CDH6 (cadherin 6)
- SKP1 (S-phase kinase associated protein 1)
- KLK13 (kallikrein related peptidase 13)
- CLCA2 (chloride channel accessory 2)
- ACTL7A (actin like 7A)
- ALDOA (aldolase, fructose-bisphosphate A)
- GATA1 (GATA binding protein 1)
- H2BC5 (H2B clustered histone 5)
- HLA-DRA (major histocompatibility complex, class II, DR alpha)
- KIR3DL1 (killer cell immunoglobulin like receptor, three Ig domains and long cytoplasmic tail 1)
- HDAC6 (histone deacetylase 6)
- CLEC1B (C-type lectin domain family 1 member B)
- PIP4K2A (phosphatidylinositol-5-phosphate 4-kinase type 2 alpha)
- TMEM230 (transmembrane protein 230)
- PUS7L (pseudouridine synthase 7 like)
- AOX1 (aldehyde oxidase 1)
- PDE4DIP (phosphodiesterase 4D interacting protein)
- AURKA (aurora kinase A)
- COPS7B (COP9 signalosome subunit 7B)
- L1CAM (L1 cell adhesion molecule)
- CCDC33 (coiled-coil domain containing 33)
- ARHGEF18 (Rho/Rac guanine nucleotide exchange factor 18)
- GNA11 (G protein subunit alpha 11)
- CROCCP3 (CROCC pseudogene 3)
- GJD2 (gap junction protein delta 2)
- CCL18 (C-C motif chemokine ligand 18)
- TMEM132A (transmembrane protein 132A)
- AK2 (adenylate kinase 2)
- RNMT (RNA guanine-7 methyltransferase)
- APMAP (adipocyte plasma membrane associated protein)
- NRG1 (neuregulin 1)
- CCDC40 (coiled-coil domain 40 molecular ruler complex subunit)
- HLA-DMA (major histocompatibility complex, class II, DM alpha)
- COIL (coilin)
- CLN5 (CLN5 lysosomal BMP synthase)
- INPP5B (inositol polyphosphate-5-phosphatase B)
- DNPH1 (2'-deoxynucleoside 5'-phosphate N-hydrolase 1)
- ADH5 (alcohol dehydrogenase 5 (class III), chi polypeptide)
- DTX2 (deltex E3 ubiquitin ligase 2)
- COPS8 (COP9 signalosome subunit 8)
- BAHCC1 (BAH domain and coiled-coil containing 1)
- DPY19L2P2 (DPY19L2 pseudogene 2)
- HUS1 (HUS1 checkpoint clamp component)
- PPP2R5D (protein phosphatase 2 regulatory subunit B'delta)
- TFAP2A (transcription factor AP-2 alpha)
- GFRA3 (GDNF family receptor alpha 3)
- ATXN2L (ataxin 2 like)
- CLN3 (CLN3 lysosomal/endosomal transmembrane protein, battenin)
- IFT74 (intraflagellar transport 74)
- ADAM17 (ADAM metallopeptidase domain 17)
- ZNF148 (zinc finger protein 148)
- ASPH (aspartate beta-hydroxylase)
- WASHC4 (WASH complex subunit 4)
- PRAMEF11 (PRAME family member 11)
- KNOP1 (lysine rich nucleolar protein 1)
- SGF29 (SAGA complex associated factor 29)
- BCLAF1 (BCL2 associated transcription factor 1)
- CAPN9 (calpain 9)
- ANAPC5 (anaphase promoting complex subunit 5)
- MFNG (MFNG O-fucosylpeptide 3-beta-N-acetylglucosaminyltransferase)
- ATP2B1 (ATPase plasma membrane Ca2+ transporting 1)
- CDC14B (cell division cycle 14B)
- C6orf62 (chromosome 6 open reading frame 62)
- ENPP1 (ectonucleotide pyrophosphatase/phosphodiesterase 1)
- CPOX (coproporphyrinogen oxidase)
- KCNJ16 (potassium inwardly rectifying channel subfamily J member 16)
- ACSF2 (acyl-CoA synthetase family member 2)
- FFAR2 (free fatty acid receptor 2)
- CPSF7 (cleavage and polyadenylation specific factor 7)
- ETF1 (eukaryotic translation termination factor 1)
- NPAS2 (neuronal PAS domain protein 2)
- EYA2 (EYA transcriptional coactivator and phosphatase 2)
- DCP1A (decapping mRNA 1A)
- AGPAT1 (1-acylglycerol-3-phosphate O-acyltransferase 1)
